# RAB40AL

Organism: Homo sapiens
Source: CM4AI KOLF21J CRISPRi Gene Perturbation Atlas, Harmonizome

Up-regulated genes (282):
A1CF, ABCA4, ABCB1, ACAT2, ACE, ACP7, ACVRL1, ACY3, ADAMTSL5, ADRA1A, AGAP2, AKAP8L, ALOX15B, ALX3, ANKRD31, ANXA4, AP4S1, AP5M1, APOBEC4, AQP3, AQP7, ASAH2, ASB2, ASCL2, ASNS,
BGN, BHLHE40, BNIPL, BRME1, BSN, BTG1, BTNL9, C19orf84, C1QL2, C3orf18, CAPN9, CARD18, CARD6, CATIP, CBLIF, CCDC177, CCDC88B, CCDC92, CCL27, CCM2L, CCNB3, CCPG1, CCR9, CD226, CD300LF,
CD300LG, CD36, CD53, CDKN2B, CDS1, CEACAM21, CELF3, CENPVL3, CEP78, CFAP44, CHKB, CHP2, CHRNA10, CKM, CLDN3, CLEC4F, CLIC5, CLN6, CLNK, CLUL1, COL8A1, CRIPT, CRTC2, CRYBA4, CST1,
DCTN3, DDX24, DEFB131B, DEPDC7, DNAJC5B, DNMT3B, DOCK10, DQX1, DSCC1, DSG3, DSP, DUSP10, DUSP5, DUSP8, EBF2, ECHDC1, ELFN2, ELL3, ELMO3, F10, FAM120C, FAM162B, FAM216B, FAM229A, FAM43B,
FCRLB, FKBP1C, FOXO6, FOXS1, FSBP, G0S2, GABRD, GASK1B, GATA1, GDF3, GIMAP4, GIPC3, GPR33, GRHL3, GRM2, GSC2, H1-6, HHIPL1, IGFL3, IGFL4, IL12A, IL4I1, KCNE4, KCNT1, KLHDC8A,
KLHL31, KLK5, LDLR, LIPH, LMNTD1, LOC124906010, LRRC26, MAPK13, MASP1, MATCAP2, MATN3, MDFIC2, MEOX2, MFN2, MILR1, MLF1, MMP3, MMRN2, MPL, MS4A15, MST1, MT1M, MTTP, MXRA5, MYOCOS,
NFATC4, NFKB2, NHLH1, NLRC3, NLRP2, NMBR, NPAP1, NPFFR1, NPIPB9, NT5DC4, NUP54, NXF2B, OMG, OOSP3, OR10AG1, OR13A1, OR13C3, OR52H1, OVOL3, P2RY8, PABPC1L2A, PARD3, PCDHGA7, PCDHGB1, PDILT,
PGA5, PIH1D2, PKD1L1, PLA2G2A, PLAAT4, PLAGL1, PNLIPRP2, PNPLA1, PODN, POPDC1, PPEF2, PPP1R14C, PRDM7, PROK1, PROX1, PRSS36, PRSS53, PSG8, PTGER1, PTGS1, PTK7, PTPN22, PTPRN, PYDC1, RAB3A,
RAB7B, RASA4, RASGRP4, RBM24, RGPD5, RIF1, RIPK4, RNF113B, RNF227, RPUSD1, RTP3, RUMY3, RWDD4, SAMD4B, SCNN1B, SERPINF1, SFN, SIGLEC10, SLC16A13, SLC16A8, SLC22A8, SLC25A25, SLC26A7, SLC2A4RG, SLC31A2,
SLC35G6, SLC5A11, SLC8B1, SMPD3, SMPDL3A, SOX6, SPACA9, SPAG16, SPAG6, SPATA16, SPMAP2L, SPON2, SRFBP1, SSC5D, ST6GALNAC4, STOML3, SUCO, SV2B, SV2C, SYCP3, SYT15, TAS1R1, TBC1D8B, TEX10, TEX36,
TEX53, TLR1, TMEM176A, TMEM184A, TMEM236, TMEM31, TMEM82, TMIE, TNFRSF18, TNFSF13B, TNIP3, TOPAZ1, TP53INP2, TPPP3, TRPM8, TSPAN1, TTC16, TTLL1, TTLL10, UBXN10, UNC13A, UPK3A, UTP25, UTS2B, VCX3B,
WBP1L, WEE2, XG, YPEL2, ZNF549, ZNF688, ZNF804B
